Organism: Homo sapiens
Source: Enrichr library LINCS L1000 Chem Pert
Set type: genes differentially expressed after treatment with a drug or compound
Resource: https://clue.io/

Up-regulated or higher (190):
ABAT, ABLIM1, ACKR3, ACTG2, AHNAK2, ALDH6A1, ANXA4, APOD, AQP1, ASPN, ASS1, ATF3, ATP1A2, ATP1B1, BBS1, BCAM, BST2, BTBD3, BTG2, C14orf132, C1R, C1RL, C1S, C3, CADM1,
CAPN1, CAPN3, CBLB, CCN3, CD14, CD74, CDKN1C, CFB, CFD, COL18A1, COL1A2, COL21A1, CRYAB, CTSA, DCN, DDR1, DNAJB2, EFNA1, ERBB2, F13A1, FAXDC2, FCGBP, FEZ1, FKBP1B, FOLR1,
FOXO4, FXYD3, GAS1, GBP2, GOLGA8A, GOLGA8B, GOLGA8H, GPC4, GPM6B, GPNMB, GRHPR, GSDMB, GSN, GSTA4, H1-2, H2AC6, H2BC5, HBP1, HCFC1R1, HLA-DPA1, HLA-DQA1, HLA-DRA, HLA-DRB1, HLA-E, HOOK2,
IDH1, IFI27, IFI6, IFITM1, IGFBP5, IRF9, ISG15, JUN, JUP, KIZ, KLHL24, LAMB2, LAMP2, LIMK2, LTBP3, MAF, MAGED2, MATN2, MEF2C, METRN, MFAP3L, MINDY1, MTSS1, MUC1, MVP,
MXI1, MXRA5, MYL9, MYLK, NEAT1, NFIL3, NFKBIA, NRCAM, NUPR1, OBSL1, OPTN, ORAI3, OSR2, PBXIP1, PDCD4, PDGFD, PIK3R1, PLAAT4, PLCB1, PLEKHB1, PLP1, PLPP1, POSTN, PRAME, PROM1,
PTGS1, PTN, PYCARD, QPRT, RAB29, RABAC1, RABGAP1L, RASSF2, RBP1, REEP1, RHOQ, RNASET2, RNF103, RPL31, RSRP1, RTN2, SAT1, SCGB1D2, SCGB2A1, SCGB2A2, SCPEP1, SCRG1, SELENBP1, SELENOP, SERPINA3,
SERPINF1, SH3BGRL, SLC35E2B, SLC6A8, SOD2, SOX2, SOX4, SPAG4, SPATA20, SPON2, ST6GALNAC2, STAT3, STON1, SULF1, SULT1A1, SULT1A2, TAGLN, TFPI, TM7SF2, TNFSF10, TNNC1, TNNT1, TNS3, TOX, TP63,
TPD52L1, TPM2, TPP1, TRAPPC6A, TRIM2, TRIM22, TRPS1, TSPAN31, TUBB2B, TXNIP, UCP2, VAMP1, VWA5A, YPEL5, ZMAT3

Down-regulated or lower (162):
ABCE1, ACTN1, AGTR1, ALDH1A3, AMD1, ANP32E, APOBEC3B, ASPM, ATAD2, AURKA, AURKB, BIRC5, BOP1, BRCA1, BUB1, CCNA2, CCND1, CD24, CDC20, CDC25A, CDC45, CDC6, CDCA4, CDK1, CEMIP2,
CENPA, CENPE, CENPF, CENPN, CENPU, CEP55, CHORDC1, CIT, CKS1B, CKS2, COL4A2, CSE1L, CXCL1, CYCS, DBF4, DCBLD2, DDX21, DEPDC1, DKK1, DLGAP5, DTL, DUSP4, DUSP5, DUSP6, EFHD2,
EIF4E, EIF4EBP1, ENC1, ENO1, EPHA2, EREG, ETV1, ETV4, EXO1, EXOSC9, FABP5, FCN1, FEN1, FOSL1, GAL, GINS2, GPRC5A, GTPBP4, GTSE1, GUCY1A1, H2AZ1, HJURP, HMGA1, HMGA2, HMGB2,
HNRNPAB, HSPA8, HSPH1, IER3, IGFBP3, ITGB5, ITGBL1, KIF11, KIF14, KIF20A, KRT18, LIF, LIG1, LMNB1, LMNB2, MAD2L1, MALL, MCM10, MCM4, MCM5, MCM7, MGLL, MKI67, MRTO4, MTHFD1,
MTHFD2, MYBL1, NAA15, NCAPG, NEIL3, NET1, NETO2, NME1, NOLC1, NOP16, NUP85, NUP93, ODC1, PAICS, PARP2, PBK, PHLDA1, PHLDA2, PLAUR, PMAIP1, PNP, POLE2, PPIF, PTGES3, RACGAP1,
RAN, RFC2, RFC3, RGS4, RRM2, RRS1, SLC20A1, SLC43A3, SMAGP, SMC4, SPC25, SPRY2, SPRY4, SPTAN1, SRM, SRSF2, SRSF3, SRSF7, STMN1, STX1A, SYNCRIP, TACC3, TLR4, TM4SF1, TMPO,
TOP2A, TPX2, TRIP13, TTK, TYMS, UBE2C, UBE2S, UPP1, VRK1, YKT6, YRDC, ZWINT

Gene set: LJP005 A375 24H-PD-0325901-0.37
